Screen: Cell-essential genes in LNCaP clone FGC
Species: Homo sapiens
Database: BioGRID ORCS
Description: Genes with a Scaled Bayesian Factor (BF) greater than 0 were identified as fitness genes (hits) for this cell line in this CRISPR screen. The modified BAGEL analysis computed gene-level BFs by the sgRNAs by averaging them instead of summing them. A 5% FDR threshold was used.
Cells: LNCaP clone FGC (Prostate Cancer Cell Line)
Setup: Timecourse, 14 Days
Phenotype: cell proliferation
Library: Human CRISPR Library v.1.1 (CRISPRn, knockout, Cas9)
Format: Pool, negative selection
Genes scored: 17995
Analysis: BAGEL
Hit criterion: Score.1 (Bayes Factor) > 0.0
Study: Behan FM (2019), PMID 30971826

Hits (1101):
YARS1, WDR43, USP7, USP17L5, UBL5, POLR1F, SNRPG, SNRPE, SMU1, SF3B6, SF3A3, RSL24D1, RPS8, RPS7, RPS4X, RPS3, RPS28, RPS23, RPS20, RPS19, RPS18, RPS15A, RPS15, RPS14, RPS11,
RPL8, RPL7, RPL6, RPL5, RPL37A, RPL36, RPL34, RPL31, RPL30, RPL3, RPL27A, RPL26, RPL19, RPL18A, RPL17, RPL15, RPL13, RPL12, RPL11, RPA1, RGPD6, RBX1, PUF60, PSMB6, PSMB4,
PSMB2, PSMA3, PSMA2, PRPF38A, PRPF19, PRAMEF6, PPWD1, POLR2A, PLK1, PLGLB2, PHF5A, PHB2, PHB1, PAK1IP1, NPIPA5, NOP58, SNU13, NARS1, MAK16, MAD2L1, KRTAP9-2, KIF11, HNRNPL, H2BC7, HEATR1,
GTPBP4, FAM86B1, EIF6, EEF2, DNM2, DDX56, DARS1, CTDP1, CDK4, CDC27, CCT4, CCND1, BIRC5, BCL2L2-PABPN1, AURKB, ANAPC1, TUBB, SPC25, H2BC3, RPS12, COPB2, CCT6A, RHEB, CPSF3, RIOK1,
DTYMK, RPS25, FAU, UPF2, RPL22L1, PPP2CA, SNRPA1, GNL3, DHDDS, NPLOC4, SBDS, UBE2I, SRSF7, ATP6V0D1, RPS5, RPL10A, NUTF2, RPL21, ACTR10, YRDC, TAF1B, RPS21, IMP3, RAN, PDPK1,
ABCE1, SRSF3, SF3B5, CWC22, POLD1, LONP1, RPLP1, H3C14, PCNA, TBX3, MYC, UBE2D3, NSF, ACTL6A, RPLP2, ATP6V1A, IGBP1, EIF3B, XAB2, MDN1, TRMT112, BTAF1, LAS1L, SNRPD3, HMGCS1,
SF1, DKC1, GSPT1, RACK1, PRELID1, NPM1, LTO1, NUCLEOLIN, RSL1D1, SPOUT1, GMPS, NOM1, VPS28, PPIL1, METAP1, DBR1, H2AC14, EIF4E, ATP6V0C, LSM3, THOC2, POLR2B, PSMB5, EIF3CL, PAM16,
CSNK1A1, PSMD11, RPLP0, TCP1, DDX21, PSMC3, YPEL5, RPL32, USP39, LSM5, SNRPF, SARS1, ORC6, GRWD1, RRS1, PPM1D, PPP4C, SAE1, TRAPPC3, RBMX, CARS1, WDR75, POLR2C, PSMD12, PKMYT1,
LYRM4, DENR, KIF23, TSR2, PSMC6, KATNB1, KARS1, ADSL, C19orf53, TICRR, ERCC3, SNW1, CHAF1B, UBA52, SMC6, KAT8, HSPA8, ERH, AQR, PSMD6, CENPM, TTC27, POLR3A, MED20, ISCU,
SSU72, MDM4, PRELID3B, EIF2B2, DDX18, RAD51, GINS1, EIF3A, LSM2, SRSF2, MCM7, HNRNPK, RRN3, AAMP, CDC7, RPA3, RPL23, FIP1L1, VPS25, TRIM49D1, DTL, EIF3F, NIFK, XRCC6, RPP38,
DYNC1I2, CDC16, RAD51C, CRNKL1, XPO1, EFTUD2, MED6, COPB1, CKAP5, SRBD1, PSMA1, MPHOSPH10, TINF2, WEE1, TARS1, NOL10, SMC4, COPS5, NCBP2, LSM4, RPS24, DMAP1, DDX54, PAFAH1B1, SART3,
SF3B3, GINS2, SEH1L, H3C13, PSMB3, NUP160, YBX1, RFC5, NIP7, YJU2, GPX4, RPS27A, TBL3, POLR2G, PSMA7, DHX37, TSLIG1, CDT1, PSMA5, CENPN, RTF2, HAUS1, RPL36A, NOP16, TTC1,
CLP1, TOP1, DDX20, GTF2B, CDC20, DONSON, VCY, QARS1, POLR3B, SNRPD1, CENPK, TONSL, RRM1, CDK9, TERF1, PNO1, ESPL1, ABCB7, RPS13, LARS1, PRPF4, RRM2, SRP19, RAMAC, EIF2B4,
PSMD1, U2AF1, ATR, SYMPK, GABPA, TIMM13, TOP3A, VCP, MED30, PLK4, HAUS3, EIF3D, LDHA, SNUPN, SNAP23, CCT8, EEF1B2, RPL7A, KIF18A, TOP2A, EIF3I, U2SURP, SDAD1, PFDN6, HINFP,
AP2M1, ELOB, RANGAP1, PSMD3, NELFCD, CDC5L, MED31, COPA, EIF2B3, CSE1L, SMARCA5, NAT10, EIF4A3, PPIA, RUVBL2, TNPO3, ADSS2, RPS9, RPL14, PPP1CB, KRTAP5-10, ARCN1, SF3A1, CCDC59, PPAN,
SENP6, WDR62, SUPT16H, NAPA, RPF2, MTBP, MFAP1, DAD1, MED11, TUBA1B, LSM7, ATP6V1B2, CPSF2, RPSA, UBP1, PPP1R10, UBTF, EIF3G, POTEI, USPL1, TXNL4A, NMD3, RHOQ, TUBGCP4, ANAPC10,
EWSR1, DHX9, POM121C, RBM17, WDR33, RBBP5, ALDOA, CDC123, RPP25L, RPE, GNL3L, PYROXD1, EIF1, MED28, ATP1A1, TIMM44, GTF2A2, ALG1L1P, RPL18, CCNK, GARS1, NUP133, FKBP1A, PWP2, RPAP1,
CEP192, POLR2L, GRPEL1, SKP1, DAZAP1, PSMC4, POLR2D, MCTS1, ZNHIT2, TUBG1, MAX, ABT1, RBM22, ACTR6, PTPN20, RPL13A, TUT1, ARL2, SMC3, RPL27, FBXO5, CDC45, INTS11, RBBP4, PPIL2,
SRSF1, SLC7A6OS, PMPCA, GGTLC2, PFDN2, PSMD13, KANSL2, TFRC, MRPL34, SAP18, POLE2, H2BC4, MDM2, PSMG4, INTS9, MED27, FOXA1, NAPG, COPS6, SMC1A, WDR46, AFG2A, SNRPD2, FCF1, ICE1,
PCBP2, ANKLE2, DNM1L, DDX49, URB2, DUXA, DAP3, KRTAP9-4, UTP20, LUC7L3, PDCD11, NOPCHAP1, ALG11, TAF1C, PAICS, ZNF705D, LCE1E, NSA2, NEDD8, UTP4, SPDL1, EIF5A, ACTR2, CENATAC, SASS6,
DDB1, WDR82, INTS4, CHEK1, NCAPG, GTF2E2, CENPW, SLC7A1, PCBP1, CENPC, UBE2H, DHX16, BARD1, HAUS7, MAT2A, RPL23A, DDOST, NOP9, FARSB, NAA50, RBBP6, POLR2H, LSG1, EIF2S3, PSMB7,
CTAGE9, SPC24, CHCHD3, USP10, IFNA21, NHP2, POLR2E, GOLGA6B, COPS2, ZNF593, VDAC1, AP2S1, HCFC1, AR, GPS1, SF3A2, RAE1, NOP14, SLC35B1, SDHC, WDR70, NEDD1, MZT1, RPL22, RPL4,
TOMM22, NAA15, ELOC, NUBP1, AKIRIN2, YKT6, CTNNBL1, PSMD14, PPP1R11, TUBE1, DDX47, COPS8, BMS1, CCT7, PPP1R12A, EIF1AX, POLR2F, CRLS1, NRF1, MED4, BYSL, PRAMEF5, CCNH, UTP25, NUDT21,
SEC61A1, ILF2, RICTOR, DHX15, NUP50, STXBP3, NUP155, DDX10, 729574, KIN, YAE1, EXOSC8, ESF1, HSPE1, EIF4A1, H2BC9, NOL12, SUPT6H, AHCTF1, WDR48, RPA2, CDK11A, SNAPC1, PDCD7, KRTAP4-11,
PRPF38B, BUD23, DUT, UFD1, CIAO2B, CIAO3, CHMP4B, SNRNP70, RABGGTB, EIF4G1, GGPS1, VARS1, NOL9, RNPS1, RPL35, NAMPT, FNTB, CDC37, TUBA1C, EXOSC9, SF3B2, THG1L, EIF2S2, RPS10, RPS6,
EIF3C, DEFB103A, RPL7L1, COXFA4, ATP6V1D, TRNT1, RAD21, RRP15, KDM2A, RNF113A, YWHAE, SMARCB1, TRIM48, DPY30, NOL6, SRSF10, ARID2, NRDE2, RPS2, KRTAP5-6, OGT, SKIC8, IFITM3, CDC42, SMNDC1,
COPZ1, DR1, POTEJ, TOPBP1, SYF2, HNRNPC, SNRNP25, UBB, TOMM40, POLR1B, EIF2B5, RIOK2, TPX2, RPS16, ZNF431, WDR3, PGAM4, HSBP1, MED21, MASTL, RCL1, SMC2, POP5, SOD1, SEC61G,
UTP11, MCM4, SKP2, MPHOSPH6, VCX2, TBC1D3F, RINT1, SACM1L, FBL, NUDT4, RFC4, PTPN11, INTS8, FDX2, EXOSC4, GPN2, H2AC19, DSTN, EIF3H, RRP9, CINP, ISG20L2, PSMD2, CAD, ARPP19,
GOLGA6A, INCENP, PMF1-BGLAP, HAUS4, KMT2D, CDC6, CENPE, ABCF1, TUBGCP3, UBA2, GAR1, DSCR4, PRMT1, AMD1, MARS1, MCM3AP, SEM1, HTATSF1, CD46, NOC2L, ZNF574, SUZ12, G6PD, COX20, AP3S1,
RTTN, BCAS2, SAP30BP, LTV1, MTRF1L, DIS3, DHFR2, MCM2, HMGN1, DAP, AK6, CTCF, ZBTB17, GABPB1, EXOSC5, ALG2, ATP6V1E1, THAP1, SNRNP200, CCT3, KPNB1, EXOSC6, UTP6, ALYREF, URI1,
ZNG1C, NUF2, SIN3A, SCFD1, SNRNP40, PPP2R1A, RPL35A, RBBP8, CHERP, RRP1, PDCD5, CSTF3, PISD, NOLC1, HOXB13, TUBGCP2, RARS1, IPO13, IFNA4, SKA1, SUMO2, SFPQ, WDR18, NCBP1, C7orf25,
WARS1, ANAPC4, MRPS10, BCCIP, CHMP6, SINHCAF, RFK, TSG101, RPAP2, POP1, MCM5, PPP1R15B, UBE2L3, RPS29, RNMT, CDK1, WDR36, ZCCHC9, DIDO1, POP7, NOL7, EIF2S1, UBA1, UBE2Q1, PLRG1,
ELL, CDIN1, ATP6V1G1, EXOSC7, SDE2, IMP4, PARL, TRRAP, HSPD1, MTOR, SAFB, RCC1, EXOSC2, EPRS1, RPL38, USP37, AARS1, RBMXL1, VPS18, TOMM20, VEZF1, WDR12, YY1, NMT1, RBMX2,
FAR2, RBM14, PINX1, CMTR2, TAF10, EIF3M, MTREX, NCAPH, RAC1, ZNF98, NRBP1, AATF, MED17, VCF2, EZH2, CCT5, CDAN1, TP53RK, POLE, MIS18BP1, POLR3F, SMC5, XRCC3, RCOR1, TRAPPC2,
ARMC7, DYNLRB1, SSX4, RBM25, TMEM183A, H2AJ, GBF1, GOLT1B, KANSL1, UPF1, RAD1, SNAPC2, CLNS1A, PTTG1, DYNC1H1, NELFB, CCT2, SUPT5H, OPA1, CIAPIN1, CNTNAP3B, BUB3, FAM133B, DDX52, DPH3,
SNRPB2, SLU7, SUCLA2, DHFR, CFAP298, GNL2, PNPT1, PDZD9, KRTAP5-1, PIGY, HNRNPM, POLD2, PES1, EXOSC3, COPS4, MAP1LC3B, MRPS21, SNAPC3, SAMM50, PHAX, MCM3, CTDNEP1, XRCC5, MYBBP1A, SRCAP,
DDX27, NSMCE2, PCID2, THAP5, TSR1, RNPC3, NUDC, NAA38, MMS22L, KRR1, NOL11, DROSHA, BOP1, H2BC13, MED24, H2BC15, GPKOW, NSL1, NUS1, DCTN6, DNAJC19, PSMC1, BUD31, ILF3, EIF5,
CDC73, EEF1G, TEX10, EFL1, SVIP, EBNA1BP2, TMA16, SRRT, RNGTT, NUP98, GEMIN5, RAD17, RGS13, H2AC12, FARSA, NKAP, SNAPC4, RBM19, AFG3L2, BRIX1, KIF4A, ORC1, MFN2, KAT7, WDR26,
SS18L2, ERCC2, H2AC20, U2AF2, PSMA6, ZNF217, GCSH, TFAP2C, EIF5AL1, NAA20, NELFA, NKX3-1, CIAO1, NUP93, PSMD4, POP4, MCM6, MRGBP, DDX59, LGALS9C, SLC2A1, MED7, BCL2L1, PCYT1A, SRPRA,
ZNF91, PRPF40A, RPP40, DNAJC11, DNTTIP2, TTF1, CHAF1A, TARDBP, SF3B4, GTF2IRD2B, GEMIN6, NUFIP1, H2AC6, PRR13, RFT1, H2BC11, NOP56, POLR3H, BCLAF1, BAP1, BNIP3, THOC3, ARIH1, RPP14, ISCA2,
PKM, PSMD7, CLASRP, NGDN, RNF20, MED19, KRABD4, KRTAP4-2, CSNK2B, FNTA, UGT1A5, SNRNP27, TUBGCP5, CPSF1, RAB10, KRTAP5-8, PRC1, CUL3, EED, CACTIN, POLR2I, NOP10, STX18, DNAJC17, PRPF6,
HSCB, PPA1, PTMS, NUP85, EIF3L, COQ4, NUBP2, MRPL10, ARHGAP11A, SMG6, MRPL48, LSM6, ECT2, H3-4, PSMA4, SNX6, TTI1, LIMS3, TRAPPC8, NDC80, GFPT1, RFC3, HJURP, SUGT1, RFC2,
NUP214, HAUS5, METAP2, TIMELESS, ARPC4, ELAC2, SPCS3, MLST8, TMED10, XRN2, MIB1, MATR3, MED14, DDX5, FAM25A, WDHD1, CRCP, RMP64, GOSR2, MAP2K4, AFG2B, PGGT1B, SMS, SPRTN, FSAF1,
ING3, ELP4, PABPN1, SSB, PREB, EIF3J, HAUS8, POLA2, RMI1, SMG7, MRPL45, KRTAP9-6, PMF1, NSFL1C, ZNF443, STAG2, XRCC2, TAF1, ZNF484, AGL, RPL28, POTEG, DDX19A, H3C15, BAK1,
DEFB104B
